Organism: Rattus norvegicus
Source: Enrichr library TG GATES 2020
Set type: genes differentially expressed in rat or human cells and tissues after a compound
Resource: https://toxico.nibiohn.go.jp/english/

Genes (2041):
Klc4, Rnps1, Lrrc8d, Cidea, Irs3, Coro7, Ppm1k, Pgs1, Zfyve21, Mbl1, Nr5a2, Kras, Gatm, Gars1, Csgalnact2, Tagln2, Cd53, Mageh1, Gna12, Phc2, Napsa, Btg2, Desi2, Myo1g, Zscan20,
Ago2, Gtf3a, Mex3c, Mmp24, Crnkl1, PRSS43, Heatr6, Chmp1b, Lypd8l1, Snapc3, Rtn4rl1, Kank2, Cyp26a1, Nxt2, Ntpcr, Slc4a4, Hirip3, Rnd3, Adora2a, Ankrd10, Stambpl1, Wfdc21, Gpr137, Dusp19, Myadm,
Por, Pmm2, Eif1-ps3, Cdadc1, Duoxa1, Mblac1, Pbdc1, Syncrip, Lin7a, Slc1a4, Mlxipl, Unk, Rab38, Noc2l, Ncor1, Myof, Grb10, Plxnd1, Prkcb, Apbb2, Micu2, Trim8, Ugt2b34, Gnl3, Sh3bp4,
Cebpb, Rbfox1, LOC102550606, Rbmxl1, Zcchc24, Tbc1d15, Ago1, Lrba, Cyp8b1, Slc38a2, Pfn2, Hectd1, Ube2b, Btc, Lmcd1, Junb, Spry1, Atxn7l1, Pno1, Rcbtb1, Mettl15, Pbx2, Cgn, Smtnl2, Nr1h4,
Mtss1, Plxna2, Lcmt2, Svil, Zfp143, Frk, Slc31a1, Clybl, Lzts3, Tsku, Smoc1, Taf11l1, Jun, Spsb4, Setdb1, Nrg1, Zswim8, Mms19, Slc2a9, Serpinb9, Il1a, Slc44a4, Cd44, Csrnp1, Fgfr3,
Smyd5, Gnai3, RGD1564480, Thyn1, Cks2, Zbtb5, Zfhx3, Atxn7l3b, Plekhf1, Tgfb1, Klf3, Abcd1, Il1b, Plgrkt, Zeb2, Fam117b, B4galt5, Jmjd6, Slc16a6, Mylip, Nfkbiz, Cnppd1, Etv3, Clic1, Rab11fip5,
Uhrf2, Cyp7a1, Plpp3, Rnf141, Gucy1b1, LOC102552343, Txndc16, Czib, Mrps18c, Csad, Mcub, Tmem43, Corin, Numb, Pelo, Rras2, Slc25a29, Rpf2, Spon2, Afmid, Gmfb, Atp6v0e2, Rnf114, Ubiad1, Sema3c,
Tbc1d14, Nat8f4, Myc, Arl6ip5, St6galnac6, Gatb, Snx18, Rassf1, Rere, Inhbb, Coxfa4l3, Gata4, Pank1, Rrp8, Nrep, Elapor1, B4galt1, Tfe3, Lsp1, Fam149a, Nacc2, Zmynd8, Nagk, Traf1, Stard5,
Ncoa7, LOC501038, Zfp292, Dnajc12, Ablim3, Abcg8, Nop2, Fam43a, Laptm4b, Dctpp1, Cxcl2, Slc25a48, Pard3, Slc7a1, Hlcs, Pde3b, Samsn1, Cdkn3, Hnrnpm, Adra1b, Vps9d1, Zmym5, Slc10a3, Ccl4, Mvp,
LOC102554026, GM20498, Arfrp1, CGCT, Fam114a1, Kdm1a, Nhsl3, Dspp, Rwdd3, Mtmr4, Cyth2, Ccnb1, H1f10, Cyp2j3, Ca2, Purb, Timeless, Ccl26, Crebrf, Siral2, Sdr42e1, Rhoc, Acer2, Cenpm, Sowahc,
Nudt2, Tubg1, Ctps1, Actg1, Vhl, Prmt3, Tex30, LOC102552369, Tlr2, Mtf2, Bmf, Nup54, Plek, Shpk, Hectd2, Nags, Ripk1, Grem2, Chka, Trim26, Rragc, Nrros, Dnajc4, Gpnmb, Tnfaip2,
Tef, Lima1, Osbpl11, Tyw5, Snx33, Nek1, Slc1a5, Pcmtd1, Tpm4, Olfm1, Gnl2, Tagap, Eola1, Pradc1, Nlrx1, Zfand5, Ca8, Cdc42se1, Nfil3, Ugt2b1, Clcn5, Zkscan5, Sav1, Lrp2, AKR7A5,
Dpp8, Cidec, Bmp2k, Ccdc120, Mapk6, Evi2b, C9h2orf69, Zer1, Prkcd, Timm9, Cdyl, Ufl1, Lsr, Rdx, Agl, Flna, Dnmbp, Bloc1s2, Trappc10, Ltv1, Il33, Znrd2, Luc7l2, Osbpl1a, L3hypdh,
Rnf111, Pxdn, Nudt16, Herc6, Znrf2, Acbd4, Mdh1, Cog4, Tmem245, Zfp772, Baz1b, LOC100912041, Cep120, Atf4, Hacd1, Smarca2, Nab1, Fam98a, Aldh9a1, Tmem39a, Rhbdd1, Rfc4, Higd1a, Taf1d, Zfyve26,
Usp10, Add3, Zfp385b, Srsf6, Bcl6b, Prmt2ip, Tcf19, Mgp, Edrf1, Med7, Wdr12, Pcgf3, Brd3, Trim3, Cfap36, Ttc36, Lmna, Wbp1l, Scarb2, Prkra, Mtfp1, Fads1, Urgcp, Arhgap35, Fdft1,
Slc9a6, Lamc1, Chac1, Tmem68, Abcb1a, Asns, Riok2, Tent5c, Tma16, Extl2, Itgb5, Stbd1, Abca1, Fkbp5, Sdad1, Nr1h3, Anapc16, Cd40lg, Zfp639, Ppih, Rgs2, Nup153, Cdc26, Pds5b, Ctsl,
Taf4b, Ube2g2, Gpd2, Slc25a21, Aldoa, Ppp1r3b, GM14207, Med31, Rab32, Cobl, Ube2h, Katnbl1, Bcl10, Tubb5, TRIM34B, Cpt1a, Map3k6, Acat2, Rsad2, Abhd1, Ndufa8, Tgm1, Cldn10, Smyd4, Acy3,
Nr3c1, Heatr4, Tubb4b, Gpt2, Snrnp25, Zfp655, Wdr74, Kpna4, Klf10, Iws1, Timcc, Slc40a1, Rhobtb1, Stat3, Ca14, Lrsam1, Nol8, Ctdsp2, Fgf21, Rnf4, Sh3bp5, Myo5b, Pter, Enpp3, Zfp426,
Pus3, Phgdh, Dyrk2, Proser2, Msmo1, ZFP740, Rcbtb2, Snx17, Mafk, Vps13b, Hnrnpdl, Rnaseh2a, Lmo4, Pald1, Adgra3, Elovl5, Nfyb, Slc6a9, Crim1, Kifc1, Haao, Ptgs1, Pafah1b1, Iars1, Mtmr10,
Appl1, Lrig3, Slc30a10, Lnx2, Aatf, Bcl3, Fjx1, Srgn, Map1s, Akap9, Rab3gap2, Camk2d, Hcfc2, Fahd1, Gpsm2, Casp2, Slc15a3, Phlda1, Pcgf5, Rtp3, Tmem51, Swt1, Trip6, Tbrg4, Ctf1,
Gtf2h4, Mindy3, Ppt2, Chpt1, Dkc1, Cyfip2, Elf1, Patj, Ccp110, Rbms1, Klf2, Reps2, Ndrg1, Mybl1, Alg2, Jund, Shf, Acox2, Runx1, Mob3a, Sp140, Mtf1, Mlh1, Tcaim, Ssna1,
Mmp9, Sh3glb1, Igfbp1, Cd9, Fbxo32, H2bc21, Rbm7, Arf4, Arpp19, Yeats4, Sh3bp5l, Dnajc24, Srpk1, Ptpn4, Myh7b, Cdv3, Tmcc3, Smtn, Ubr1, Xtbd1, Gtpbp4, Pdgfa, Ets2, Cndp1, C5h1orf210,
Dut, Sectm1b, Inhbe, Clec2d2l2, Ccl17, Ptprk, Bcl2l12, Ccng1, Azin1, Trmt2a, Tuba4a, LOC684841, Arrdc4, Tcirg1, Pnkd, Ptpn2, Sec14l2, Tyk2, Grhl1, Pck1, Usp38, Pafah1b2, Xpa, Zmat1, Stat6,
Rbm15b, Atf3, Acbd5, Ablim1, Igsf6, Lgr4, Klf11, Socs3, Dusp8, Elovl6, Qprt, Eif2ak3, Stxbp6, Tbl1xr1, Eogt, Tyrobp, S100a10, Fgr, Plpp7, Gtf2i, Rrp1b, Foxp1, Hey1, Palld, Gucy2c,
Cdip1, Pla2g6, Lysmd4, Clip2, Mpst, Zbtb10, Olr1, Cdc73, Dgkz, Snrpd1, Ticam1, B3galt4, C13h1orf115, Rfc3, Aff1, Apoa4, Sdc2, Lysmd3, Klhl42, Cav2, Agpat2, Rnmt, Mgat1, Kmo, C2cd2,
S1pr3, Ccm2, LOC100912151, Fdx2, Gadd45a, Ccdc86, Fbxo8, Ccng2, Zbtb38, Tmco6, Frmd8, C4bpb, Slain2, Phldb2, Aldh5a1, Myl12a, Oxsm, Exosc8, Pus7l, Dnajb9, Ttc8, Rbm5, Wdr3, Thbd, Steap4,
Fsd1l, Snx7, Rnf26, Eif1ad, Pla2g4a, Cetn2, Paqr9, Extl1, Lrrfip1, Ankmy2, Gtf3c1, S100a6, Anp32b, Slc20a1, Apbb3, Apaf1, Slc18b1, Ndrg3, Klhl2, Tmem9, Rft1, Adamts1, Runx3, S100a8, Pard6b,
Morc3, Mbd1, Ociad2, RT1-Db1, Msh3, Smn1, Cep15, Rrp15, Mast3, Arap1, Sh3bgrl, Arl4a, Plek2, Peli2, Mrpl49, Icos, Sack1h, Kti12, Csf3r, Trmt61a, Bak1, Naa60, Ptpn12, Mideas, Adipor2,
Trim5, Cbfa2t2, Card10, Mcl1, Ing1, Sik1, Agtr1a, Fam151b, Plcl2, LOC100911534, Abcb9, Zfp213, Prkaa1, Nrf1, Mapre1, Ipp, Tmem11, Bfar, Hddc3, Hpf1, Vangl1, Polr1f, Plekhb1, Tceal1, Mga,
Mast4, Heatr1, Rai14, Tmem79, Rhbdf2, Eef2k, Gpam, Pdgfra, Id2, Ppargc1b, Nfkb1, Kng2, Ddx39a, Emc9, Nopchap1, LOC102547700, Gucy1b2, Arhgap17, Magix, Oser1, Fosl1, Heatr5b, Ptpn23, Ddit3, Tle1,
Nipsnap1, Aen, Nr2c2ap, Twnk, Rell1, Parp16, Ifih1, Wdr47, Rhob, Chi3l1, Slc17a1, Sp2, Fabp4, Edn1, Clec4a2, Ehd4, Pals2, Ttc7b, Ugt2b34l1, Aldh1b1, Fam76a, Ipo7, Fbxl14, Cxcl16, Trmt6,
Rnf217, Chic2, Rpusd3, Hes6, Polr1e, H1f0, Sfi1, Rrp7a, Npl, Slc39a10, Rnf125, Hp1bp3, Plekhg3, Vars2, Pogk, Dennd2d, Pls3, Nfib, Slc12a7, Insig1, Mknk2, Slfn2, LOC102551991, Plxnb2, Hsd17b2,
Cd200r1l, Rabggtb, Rrs1-ps9, Ppox, Fgf23, Rnaseh2c, Tnfrsf1a, Amot, Smlr1, Msantd4, Nkap, Ccn2, Ifit2, Pld1, Syne2, Pabpc4, Ikbkb, Sass6, Rnf170, Fbxl3, P2ry2, Clcn6, Gstcd, Creb5, Utp4,
Dnaaf5, Atosa, Stab2, Ccno, Kcnk5, Rab30, Nle1, Utp18, Rab24, Chic1, Onecut2, Btbd3, Zbtb42, LOC100912002, Ccnb2, Abcg5, Agfg1, Kdm6b, Prkdc, Ap3m2, Mat2a, Cpt2, Nat8, Mak16, Ptgr1,
Zfhx4, Gss, N4bp1, Mettl16, Zfp260, ZFP750, Cenpl, Gcdh, Capn2, Plscr1, Tgif1, Rbl2, Csnk1d, Sdcbp, Paxbp1, Skil, Lrpap1, Eif4e2, Coq10b, Ptprd, Peli1, Mdm2, Kif22, Chdh, Ackr3,
Klf15, Cenpw, Rab5a, Tmem185b, Gucy1a1, Acot12, Slc60a2a, Rela, Atrn, Slc13a4, Sh2b2, Rnd1, Igf2bp3, Mcee, Poglut3, Fam241b, Nr1d2, Sfxn5, Rnf181, Dusp5, Crybg2, Filip1l, Arl10, Exosc1, Litaf,
Eif1a, TGIF2LX1, Abtb1, Twf1, Pgrmc2, Akap13, Raph1, Tnfrsf12a, Pttg1, Myzap, Mphosph8, Rasal2, Ift46, Cep70, Ntmt1, Maff, Ezr, Oxr1, Arid5a, Atxn1l, Enpp2, Mtmr12, Aqp5, Cxcl12, Shb,
U2af1, Mex3d, C5ar1, Med23, Dph3, Abcd3, Ralb, Mtmr7, Faap20, Foxk2, Hjv, RT1-Ba, Slc22a23, Eif6, Pkp4, Tlr8, Prkaa2, Gadd45b, LOC100365089, Tyms, Dlgap1, Nop56, Mims1, Glcci1, Sec22b,
Arhgap12, Rnf11l2, Il1rn, Rbpms, Pth1r, Pmm1, Unc5cl, Nim1k, Gdap2, Mdp1, Lin37, Trim36, Cyp4a8, Usp9x, Clec7a, Bnip3, Tnn, Eif4ebp1, Nxpe2, Stk24, Lactb2, Anapc2, S100a4, Dao, Aoc1, Gab1,
Meis2, Stn1, Snx10, Ccrl2, Simc1, Steap2, Evi5, Sfpq, Ipo5, Kmt5a, Irs1, Mrpl47, Pvr, B3galnt1, Zc3h12a, Hebp1, Cdc42ep2, Gtf2h1, Ndrg2, Klf6, Znrf3, Ch25h, Sfmbt2, Eva1b, Edc3,
Plce1, Akr1c3l1, Il1r2, Ptpro, Emp3, Plau, Akr1c3, Zfp568, Spata2L, Cnpy4, Spsb1, Lmo7, Nfia, LOC102554398, Mab21l3, Acot9, Cotl1, Nr2f2, Eml4, Ubtd2, Irs2, Tsr1, Ddx20, Nap1l1, Plin3,
Prr12, Kcns3, Fkbp4, Stard13, Cmpk2, Tap1, Ccl3, Slc6a12, Nudt22, Avpr1a, E2f5, Galm, Golt1b, Get1, LOC102546572, Sgpl1, Sox6, Carhsp1, Tnk2, Ano9, Yars1, Tjp2, Ywhag, EIF3J1, Slco2b1,
Slc66a2, Meox2, Wtap, Dennd1b, Nek6, Islr, Pgm1, Eef1akmt2, Cdk2ap2, Anks4b, Cebpd, Mreg, Csnk1g3, Ogg1, Tysnd1, Dmap1, Shank2, Cxcl1, LILRB4A, Cnnm3, Slc46a3, Stard4, LOC102555928, Alkbh2, Pdp1,
Secisbp2l, Card19, Actc1, Bag5, Aqp11, Dnajb5, Tcea3, Slc45a3, Degs1, Pea15, Rabgef1, Exoc3, LOC102554630, Metrnl, Ripk2, Mgam, Bspry, Ppl, TCPM1, Myorg, Il6st, Pdk2, Pip4p2, Ccl7, Tpm3,
Spata13, Tnfrsf21, Oard1, Cybb, Slc2a6, Gprc5c, Bmp5, Slc3a2, Abcc4, Atraid, Pinx1, Anxa5, Hus1, Atoh8, S1pr2, Trpc1, Ythdf2, Plekhh1, Arhgap24, Axin2, Oaf, Sox4, Lasp1, Zfp608, Polr2b,
S100a9, Coq8a, C8h11orf65, Zmym4, Rrs1, Hmgcr, Sgms1, Cdca4, Smim8, Lyz2, Hsd17b7, Rarres1, Cirsr, Bet1l, Nol10, Bambi, Dusp2, Riok3, Coq10a, Slco1a6, Hacd3, Tasor2, Tcf7l2, B4galnt1, Ier5,
Rpa1, Itpkc, Erbb3, Egr2, Prrx2, R3hdm2, Maf1, Urb1, Arl8a, Gfpt2, Trib1, Ifngr2, Slc30a1, Il1r1, Pnrc1, Pank3, Kbtbd4, Riok1, Pde4b, Inppl1, Cptp, Zfp467, Cdc34, Nostrin, Lmnb1,
Nprl2, Acot13, Tnip2, Ssx2ip, Lcn2, Cdk17, Uspl1, Rif1, Greb1l, Nadk2, Tcerg1, Trib3, Adh1c, Igip, Trappc12, Sertad1, Hivep2, Fbxo30, Rars2, Ppp1r14a, Zfp593, Map3k8, Cenpk, Ier2, Nudt12,
Thoc2, Bcl2l1, C9orf72, Med4, Ubash3b, C1h19orf48, Cdkn1a, Ampd2, Qtrt1, Cflar, Sqle, Chac2, Prkx, Prune2, Abtb3, Rbbp8, Gart, Dpy19l4, Zfp420, Arfgap3, TPRGL, Usp47, Sptan1, Macir, Pdzrn3,
Hspb8, Rangap1, Nrip1, Rab7b, Slc29a1, Apex1, Tspan12, Slc22a4, Smad7, Rab40b, Srxn1, Naga, Zc3h15, Kbtbd2, Gbp2, Donson, Siglecf, Chd1, Setd4, Pdgfrb, Agap3, Abca3, Zfc3h1, Afg2b, Bloc1s5,
Rxra, Bysl, Dact2, Hyal3, Pus1, Steap3, Cab39, Patl1, Ccr1, Fbxo34, Ak6, Pkig, Nr4a1, Agap1, Wsb1, Tmem218, Frmd4b, Cry2, Fosl2, Ncdn, Asrgl1, Phldb3, Hexim1, Ext1, B3gnt2,
LOC102554883, Midn, Polr3d, Rnf138, Bbc3, Stxbp1, Dixdc1, Paqr7, Slc23a2, Sertad3, Unc5b, Tmem268, Ddx59, Stra6l, Spin4, Lrrc75a, Fbxo33, Trak2, Icam1, Frmpd4, Cpped1, Plcb1, Slc2a5, Polg2, Enc1,
Gstm3, Lpar6, Stk40, Polr1g, Tifa, Aebp2, Fndc3b, Atp6v1b2, Stk16, Far1, Cxxc5, Adgrl1, Bbox1, Slc49a4, Mrm3, Socs5, Osgin2, Mvd, Armcx3, Creg1, Adamts7, Rbfa, Ing2, Irf1, Rapgef5,
Stx3, Zbtb21, Arl2, Exoc3l2, Thg1l, Mad1l1, A1cf, Isg20, Dars2, Dhrs3, Dot1l, Lgals3, Clec4a1, Nfkbib, Slc25a12, Id4, Mafb, Stat5b, Stx11, Gmnn, Rxrg, Spag9, Dffa, Ppp2ca, Hmox1,
Bcar1, Nfkb2, Rhpn2, S100a11, Tacc2, LOC134484068, Upp1, Bahd1, Tradd, Phf23, Emilin2, Rreb1, Irx1, Ehbp1, Mmp14, Itga9, Lyst, Plin2, Cobll1, Prcd, Nmrk1, Ei24, Pycr3, Irak2, Tsc2,
LOC100910558, Crb3, Ddx31, Zmym6, Slc12a4, Zfp36l2, Tars1, Pcmtd2, Ccdc28b, Nhlrc2, Manba, Limk2, Nxt1, Grb7, Hyal2, Abcc6, Ppp1r13b, LOC102554695, Tppp, Coro1a, Cables1, Cnnm2, Nt5e, Ccdc68, Zyx,
Eif2b3, Bcat1, Lrp5, Zfp395, Vasp, Ppp2r2d, Hbegf, Fbxl5, Slc67a2, Ppp1r15a, LOC102549726, Krt87, Klhl25, App, Otub2, Gsdmd, Fance, Slc25a16, Jade1, Pcnx1, Naa15, Fev, Isoc2b, Rmdn2, Immp1l,
Ywhah, Rasl11b, Cnksr3, Lims2, Relb, Zfp758, Klf13, Cebpz, Nmral1, Tlcd3a, Pgam5, Hdhd3, Mafg, C5l1, Tubb6, Ccnyl1, Alpl, Krt10, Gpatch8, Bop1, Klf4, Usp36, Irak3, Arf6, Rassf4,
Ivns1abp, C7h19orf25, Vim, Lrrfip2, Mettl3, Pprc1, Pigh, Stfa2l2, Pdk4, Riox1, Snx27, Abhd5, Lrch1, Mmp12, Mrpl15, Capg, Rfx5, Fat1, Glrx5, Spa17, Ap1ar, Phtf1, Stx2, Foxq1, Srsf2,
Aimp2, Cd83, Tor1b, Aqp9, Tax1bp3, Btg3, Nmd3, Mgat2, Ralgps2, Dcaf8, Rars1, Cyp2a1, Frmd6, Cdr2, Nol9, Mdn1, Tsc22d3, Marveld1, Deptor, Batf2, Ctla2a, Bkgd, Trim14, Cipc, Fbxo21,
Rbm34, Sqstm1, Xylt2, Eeig2, Ralgds, Cgref1, Topbp1, Zfp36l1, Shmt1, Nudt16l1, Galnt11, Nip7, Arl15, Tnrc6b, Prc1, Spink1, Tsen15, Thnsl1, Cdc42ep1, Hmgcs1, Magi3, Ceacam1, Dhcr7, Tpcn1, Fn3krp,
Egr1, Tsc22d1, Rab6a, Cep250, Slc19a2, Xpo7, Ifrd1, Giot1, Xpnpep2, Dennd2a, Etv1, Btbd10, Fbxo9, Tnfaip3, Tmbim7, Tab3, Acsl1, Atf7ip, Rbm47, Sik3, Fhod1, Zfyve27, Utp20, Cryz, Csk,
Uros, Lurap1l, Tfrc, Rcn1, Ints6, Thoc5, Actr1b, Gcnt2, Slc9a9, Tm7sf2, Noc4l, Skida1, Cd320, F8, Fgfr1op2, Ppp1r12a, Plaur, Ccdc6, Golm1, Cdk12, Slc38a9, Tapt1, Kmt2e, Wdr82, Tut4,
Asl, Tyw1, Dynll2, Nras, Nfatc2, Id1, Jcad, Pnisr, Traf4, Ehmt2, Sptlc2, Apobec1, Dlg3, Ell2, Tmem50b, Nsdhl, Zfr, Vcpip1, Cxcl9, Cadm1, Zfp266, Fcnb, Ddx5, Cyb5b, Cars1,
Ddb2, Piezo1, Inhba, Jarid2, Cinp, Cst7, Slc26a1, Mims2, Mphosph10, Adora1, Rsl24d1, Fcmr, LOC100912031, Acss2, Dipk2a, Cdyl2, Zfp664, Wnt7a, Zfp958l1, Anxa2, Creb3, Fabp5, Lpl, Utp3, Vipr1,
Vcan, Eef1e1, Tbc1d31, Mocs2, Scrn2, Aldh18a1, Snx16, Gas6, Lrrc28, Rps6ka3, Sptbn1, Ddx21, Amdhd2, Nedd4l, Zfyve1, Zfand2a, Sars1, Dtnb, Adnp, Zfp276, Arhgdia, Slc7a11, Snx21, Dsc2, Adgrv1,
Veph1, Depdc7, Arrdc3, Stk17b, Snap29, Esf1, Lrp11, Nupr1, Meis1, Palm2akap2, Sptbn2, Pycr2, Spg21, Lyar, C3h11orf96, Hipk2, Cldn3, Wasl, Pcnx4, Dusp10, C1qtnf2, Srfbp1, Fmnl1, Trim25, Naprt,
RGD1559600, Sdc4, Mitd1, Slc31a2, Nqo2, Trmt10c, Dbp, Ccl22, Thrsp, Kank1, Cxcl10, Nop58, Thrb, Pnpla3, Usp21, Tlcd4, Sord, Cep170, Wdr75, P2ry12, Trim47, Slc25a10, Trpm7, Josd2, Herc3,
Csf1, Fam222a, Klf12, Smim1, Exph5, Tnrc6a, Akr1e2, Cyp2u1, Dnajc9, Pdcd4, Atxn2, Birc2, Plekhf2, Cep57, Cd276, Hyls1, Tom1l2, Cyb561, Afp, DENN2B, Zftraf1, Klrg1, Aqp8, Qsox2, Tfpi2,
Mphosph6, Dcaf7, Map2k6, Man1a2, Hgs, Cars2, Ube2f, Cdk19, Otud1, Usp8, Atosb, Tnfaip1, Kdr, BCL2A1A, Pex19, Timp1, Zfp770, Nufip1, Cd86, Dlgap5, Ccr2, Tmcc1, Dtd2, Chn2, Mcm6,
Polr1b, Fig4, Nolc1, Sanbr, Jdp2, Baz1a, Khnyn, Acbd3, Rcor3, Magee1, Bok, Atp2b2, Nars1, St8sia3, Oplah, Pola1, Jam2, Fn3k, Ptprb, Ift70b, Plpp2, Khdrbs3, MINUTE, Synpo, Mtfmt,
Tp53inp1, Tspyl4, Kiaa1191, Plekha1, Rab20, Minpp1, Nmnat3, Msh2, Tbl2, Mospd3, Tnfrsf1b, Cyp26b1, Ubl3, G0s2, Gpatch4, Yrdc, Shroom2, Kat2b, Narf, Ier3, Sult6b2, Isoc1, Bdh1, Lgals2, Mpdz,
Dctn4, Pkdcc, Retreg1, Gjd3, Ferry3, Cystm1, Foxa3, Arhgef26, Tsc22d2, Rhobtb3, Aida, Hnrnpf, Ppp1r9b, Neu2, Abhd14a, Anxa7, Fmo1, Ndst1, Pip4k2b, 4933427D14Rikl, Eif3c, Ttpal, Tex10, C1h11orf24, Hopx,
Rab11fip4, Utp15, Ift122, Psd4, Usp25, Cldnd1, Azin2, Rfc1, Rprm, Msn, Thoc1, Tmem115, Tlnrd1, Arhgef19, Hck, Alkbh7, Hdac1, Rrp12, Wdr43, Nfkbia, Slc25a28, Nupr2, Nol12, Pdlim1, Mfsd2a,
Smad4, Tk1, Frat2, RBM12B1, Rnf103, Tbx3, Gar1, Ptprc, Nr4a3, Clpx, Tmem63a, Smc6, Trim65, Nifk, Daxx, Ltbp4, Atp11a, Plpp5, Mmrn2, Xkr8, Tdg, Cd99l2, Cttn, Pex3, Nid1,
Ugcg, Xcl1, Ankrd46, Dpys, Fam220a, LOC100909491, Ppan, Ndufaf4, Trim27, Hsdl1, Taf1c, Pmepa1, Sirt3, Zyg11b, Fgl2, Ppp2r5a, S1pr1, Tollip, NAIP3, Lrrc59, Spryd3, Acad10, Shtn1, Psen1, Gdf15,
Upf2, Gas5, Epcam, Serpine1, Eif2s1, Ghitm, Lama3, Emc1, Tbcel, Epm2aip1, Glyctk, Polr3e, Ctnnal1, Rab11a, Odc1, Haus8, Cpd, Akap17a, Cntrl, Rhbdf1, Cacul1, Dram1, Ftsj3, Il2rg, Ptafr,
Leng1, Mylk, Cpsf2, Trip12, Zfp697, LOC100909675, Sprtn, Pdk1, Rad1, Arhgap6, Timm8a1, Fbxo27, Pfkfb3, Ppp2cb, Prelid2, Blcap, LOC246267, Krt18, Mapkapk3, Rad17, Trmt10a, C1qtnf1, Lysmd2, Ddx18, LOC102550246,
Epha2, Rchy1, Hdac6, Timp3, Kctd10, Sema4g, Zfas1, Alkbh1, Ywhaz, Mecom, Stac3, Rrp9, 2610008E11Rikl, Neurl3, Plekhm2, Gtpbp2, Lbp, Tmem184b, Uba7, Pak1ip1, Chsy1, Tmem150c, Fnta, Tbc1d2, Tmem231,
Emp1, Clic4, Iqgap1, Adh4, Cttnbp2nl, Wee1, Klhl18, Adgrl2, Fmo4, Vxn, Fam13a, Itgax, Ttc9c, Agpat4, Sdc1, Cyp2f4, Ndst2, Rfx7, Strn3, Pkp2, Adpgk, Brix1, Cirbp, Bcdin3d, Psmc6,
Akap1, Kcnj8, Ptpn1, Gipc3, Pnpla6, Utp25, Vmac, Ppfibp2, Olr59, Oaz2, Tsc1, Cyp2a2, Mrps33, Tmem141, Tec, Wars1, Gls, Zdhhc13, Sys1, Prkd3, Pcnx3, Chek1, Pawr, Nme7, Pstk,
Tomm20, Slc43a2, Lonp2, Lcp1, Epb41l5, Eed, GM28035, Eva1a, Gpr68, Arl5c, Hykk, Iftap, C1h19orf12, Kdm8, Gsap

Gene set: 6hr colchicine
